Organism: Homo sapiens
Source: Harmonizome dataset LINCS L1000 CMAP Signatures of Differentially Expressed Genes for Small Molecules
Set type: small molecule perturbation
Association: gene-small molecule associations by differential expression of gene following small molecule perturbation
Measurement: gene expression by L1000 assay

Increased expression (40):
1060P11.3, ALCAM, ANPEP, BAZ1A, C5AR1, CCNE2, CD52, CDKN1A, CEMIP2, CLEC11A, CPM, CRIP1, CYP1A1, CYP1B1, CYTH1, DIO1, DUSP6, EIF1AY, EMP3, F13A1, FOSL1, HES1, HMGCS1, ID2, ID4,
JUN, KYNU, MARCKS, MSX1, PDLIM5, PNMA1, PROM1, RAP1GAP, SERPINE1, SLC2A3, SORBS3, THBS1, TSKU, TXNRD1, VAT1

Decreased expression (42):
ACD, ALOX5AP, AREG, ATP11B, AUTS2, CADM1, CCND2, CD44, CDH1, CEBPA, CORO1A, DES, DKK3, DMD, FEZ1, FXYD3, FZD7, IGL, IKZF1, IPO13, IVNS1ABP, KCNMA1, KRT19, MCAM, MGP,
MOXD1, NIBAN1, P3H2, PAM, PEG10, PRDX2, SCUBE2, SEMA3C, SORBS1, SPRY2, ST6GAL1, TBL1XR1, TPSAB1, TRIB2, TRIM2, TSPAN13, ZNF395

Gene list: BRD-K60298136_-666_HEPG2_6.0_h_10.0_um
